Gene set: Control Podoplanin Lymphatic Endothelial GSE79160 1
Species: Homo sapiens
Database: Enrichr library RNAseq Automatic GEO Signatures Human
Study: GSE79160
Set type: genes differentially expressed between conditions of a GEO RNA-seq study

Up-regulated or higher (250):
CAVIN2 TECPR2 UGCG LOX RHOB MCAM DKK3 G0S2 TEAD1 GNPNAT1 SPARC ICAM2 SLC39A6 LETM2 CX3CL1 ARSJ PROCR ANKRD1 ADGRF5 CD274 IL32 FSTL1 CSF1 GPR4 MMP1
CCND2 SELE FADS3 PELI1 TMOD1 IKBKE RIPK2 RHOQ CLMN CDV3 RGPD6 TNFSF15 MEST SPOPL CD93 PRNP SAMD4A UBASH3B DENND11 CYGB LRRC8D ZNF462 NEDD4 EGFR SERPINE1
H3-3B NAA50 TRAF1 GOLT1B CD9 SSR3 FAM107A APLN ACKR3 MMP10 BGN KRT18 MGAT4A TRNP1 LIPG UAP1 TNFAIP2 CELF2 PRR29 POU2F2 CREB5 UXS1 PGM3 AXL PLA2G4C
DESI2 NT5E IGF2BP3 SMIM15 SMURF2 S1PR1 GGT5 OTOF VSIR UBD MMRN2 DDX3Y TNFRSF12A PPME1 FLRT2 FILIP1L PLAU CYLD SETD7 ANXA1 MAPK6 PALM2AKAP2 MCFD2 EBI3 CCN1
PNP CD44 PFKP GNG5 GXYLT1 INHBA VCAM1 ADM2 MAMDC2 ENC1 ANXA3 ADAM9 FERMT2 ICAM1 UBE2G2 TPM1 DCP2 SOD2 EOGT LDLR SLC20A1 TNFAIP3 GLCE IL1RAP ADGRG6
ARL4C DOCK10 PRSS12 SLC4A7 ALCAM CXCL1 CCL5 TGFBR1 JUN PLSCR4 BCL6B HMGA2 LOXL2 MT2A PLVAP ATP8B1 RIMS1 CCL20 CMIP ZDHHC13 TNFSF18 ESAM PSMD7 DCBLD2 ZBTB18
PHF10 YPEL2 PKP1 SCHIP1 PVR VLDLR FKTN JAG1 PCDH1 HSPH1 CCL2 PTX3 ERO1A OLFML3 NFKBIA RGS4 CAV2 CALM1 ACHE SDCBP NIPA1 SH3BP5 MT1E CLEC1A RND3
INSIG1 TACC2 TANK KRT7 TNFRSF10B PCGF5 UNC5B KCNN2 NUAK2 CRIM1 FGF14 ATP1B1 CCN2 TCIM NCEH1 PEA15 SEMA3G THBD SLC12A2 INSR F2RL1 FRMD4A NFE2L3 NEK7 FRMD6
SLC41A1 ICOSLG HMGCS1 IDI1 MYL12A NFKB2 TXNRD1 EDN1 WNK4 PRKCE HBEGF TMEM87B PLOD2 KRT80 ARHGDIB PMAIP1 FLT1 RAB3B DCUN1D1 VPS4B IFFO2 NNMT NUCB2 F2R BPNT2
LTB EPB41L3 CALD1 CYTL1 SQLE RAC2 GPR176 BIRC3 CD47 CXCL8 AZIN1 FGF13 CD59 IL3RA CSGALNACT2 CSF2RB KIAA0040 SDC2 TMEM236 CFLAR TDRD7 SOX7 C5orf15 SLC20A2 PTPN4

Down-regulated or lower (250):
A2M, ABCA4, ABCF2, ABL1, AC255361.1, ACTA2, ADAMTS7, ADCY6, ADH5, ADM, AGPAT1, AHR, AK5, AKR1C3, ANKRD11, ANKRD13B, AP1M1, APOBEC3C, ARHGAP23, ARHGEF15, ARHGEF17, ARL4A, BCORL1, BCR, BSG,
BTBD3, BTG1, CALHM2, CALM3, CARM1, CASKIN2, CBLB, CBX6, CCDC71L, CDH13, CENPB, CFI, CH25H, CIC, CLSTN1, CLU, CNOT6L, CNTNAP3, CNTNAP3B, COPS7B, CTBP2, CTDSP2, CTSL, CYFIP2, DAG1,
DENND4B, DEPP1, DPYSL3, ECE1, EDNRB, EEIG1, EHMT1, EI24, ELK3, EMC10, EPN1, FAM174B, FAM234A, FAR2P2, FBRSL1, FLOT1, FNBP1, FOXN3, FOXO1, FST, FURIN, GASK1B, GIMAP1-GIMAP5, GIMAP4, GIMAP5,
GIMAP7, GIMAP8, GIT1, GNA11, GRN, GUCY1A1, HIC1, HID1, HLX, HMOX1, HNRNPA1, HNRNPUL1, HOXB7, HOXD10, IFRD2, IGFBP4, INHBB, ITGB3, ITGB4, ITPRIP, KANK2, KBTBD11, KCTD12, KCTD2, KHSRP,
KIAA0513, LMNB2, LMO2, LRRC1, LRRC8A, LSM14B, LSS, LYVE1, MADD, MAGI1, MALL, MAML1, MAN1A1, MAZ, MCM3, MEGF8, MEOX2, MFAP3L, MGAT5, MGP, MICALL1, MKNK2, MLLT1, MLLT6, MLXIP,
MMRN1, MTA1, MTHFR, MTSS2, MVB12B, MYH10, MYO18A, MYO9B, MYZAP, NACC1, NACC2, NCKAP5L, NCOR2, NDRG4, NDUFS3, NEXN, NFATC1, NFIC, NID1, NOS3, NOTCH1, NOX4, NPLOC4, NR2F2, NRARP,
NSD2, NUMA1, NUPR1, PARD6G, PCLO, PDE3A, PDK2, PDK4, PDLIM1, PDPN, PDPR, PEG10, PIP5K1C, PITRM1, PKHD1L1, PLEKHM1, PLEKHM2, PLEKHO2, PLK1, PNPLA2, POM121C, PPIL1, PPM1D, PPP1R12C, PRKACA,
PRRC2B, PTMS, PYGL, RAI1, RALY, RAMP3, RANBP10, RAPH1, RASSF2, RASSF9, RBM15B, RDH10, RHOU, RNF125, RNF44, RNPEPL1, ROBO3, RPLP0, RPP25, RXRA, SACM1L, SCARA3, SCNN1B, SCPEP1, SDC3,
SEC22C, SEMA6A, SEMA6B, SEPTIN9, SH3GL1, SLC25A44, SLC2A4RG, SLC39A1, SLC40A1, SLC45A4, SMARCA4, SMARCD1, SMTN, SNAI2, SNCA, SOX18, SRPX, STK11, STK35, STON2, SULT1B1, SULT1C4, TBX1, TBX18, TCF7L1,
TFPI2, TLL1, TMT1A, TNFRSF1B, TNRC18, TOM1L2, TP53INP2, TPD52, TRIL, TSC22D4, TUBA4A, TXNIP, UBQLN4, ULK1, VPS72, WASF2, WFS1, WSB1, WWTR1, ZBED3, ZMAT3, ZNF385A, ZNF395, ZNF496, ZSWIM5
